Gene list: ADGRE5
Species: Homo sapiens
Database: Enrichr library LINCS L1000 CRISPR KO Consensus Sigs
Set type: genes differentially expressed after knockdown, knockout, mutation or overexpression of the named gene
Resource: https://maayanlab.cloud/sigcom-lincs/#/Download

Up-regulated or higher (247):
ACAT2, ACE2, ACYP1, ADCY3, ADD3, ADGRA3, ADH1C, AGPAT5, AK4, AKAP7, ALDOC, ALPL, ANP32E, ANPEP, ANXA6, AQP3, ARL3, ARL6IP1, ASH2L, ASPM, B3GALNT1, B4GAT1, BCL11A, BIRC5, BMP6,
C1QBP, CA2, CAMLG, CAND1, CBR3, CBX5, CCKBR, CCNA2, CCNF, CCNG1, CCP110, CDC42, CDC42EP4, CDH1, CDH2, CDH3, CELSR2, CES1, CETN2, CETN3, CHN1, CHN2, CLCA1, CNR1, COL1A2,
COL21A1, COL9A3, CRELD2, CSPG5, CTR9, CXCL14, DAXX, DCPH1, DCXR, DDHD2, DHRS11, DHRS3, DIRAS3, DLAT, DLGAP5, DNMT3B, DPY19L4, DUT, ECI2, EFCAB11, EIF1AY, EIF4B, ELOVL6, EMP2, EPHB2,
ERLIN2, F3, FADS1, FANCG, FANCI, FASN, FCGBP, FCGRT, FGFR3, FKBP5, FRZB, FTO, GATM, GGH, GLUL, GPD1L, GPM6A, GPM6B, GRB7, HADH, HAT1, HDHD5, HELLS, HMGB3, HNRNPA2B1,
HOXA5, IDH2, IGFBP2, IMPA2, IRX5, ITGB3BP, ITM2A, ITM2C, KDM5D, KIF11, KIF14, KIF20A, KIFC1, KIT, KRT13, KRT5, LAPTM5, LBR, LIG1, LMNB1, LMO2, LRIG1, LTA4H, LTBP1, LTBP3,
MAP2K6, MAT2B, MELK, METTL9, MMP10, MRTFB, MSH2, MSX1, MUC2, MYH10, NCAPD3, NDN, NEK4, NEMP1, NES, NHERF1, NIPSNAP2, NRGN, NTRK2, NTS, NUCKS1, NUDT21, NUP37, NUP85, OIP5,
OLFM1, OLFM4, PADI2, PBX1, PCK1, PDE4B, PDIA3, PGM1, PIR, PITPNC1, PLAT, PLGRKT, PLK1, PLSCR4, POLE2, PRDX2, PRDX3, PRKAR2B, PRKCB, PRMT2, PRR15L, PTCH1, PTGES3, PTPRD, PTPRN2,
PTPRZ1, RAB4A, RAD23B, RAPGEF5, RARRES1, RBBP4, RBMX, RBP1, RCN2, REG3A, RMI1, RNASE1, RNF167, RPS4Y1, S100A7, SALL2, SCD, SCGB1A1, SELENOP, SERPINA6, SERPINF1, SERPINI1, SET, SFRP1, SI,
SIRT3, SKP2, SLC22A4, SLC26A2, SLC27A3, SLC2A4RG, SLC37A4, SMC2, SPA17, SPARC, SPC25, SPON1, SPRR3, SRC, ST6GAL1, STOM, SUB1, SUCLG2, SYBU, TAF9B, TAL1, TBL1XR1, TCFL5, TDP1, TFDP1,
TFPI, THYN1, TKT, TMEM231, TMEM47, TMT1A, TMX1, TNC, TOMM20, TOP2A, TPBG, TRIP13, TUBA1A, TUBB, UBR7, UNC13B, VRK1, WASF1, WFDC2, WNT5A, ZG16, ZW10

Down-regulated or lower (243):
GPX2, ATF3, ASS1, EGR2, HDAC9, DRAP1, FOXO1, SLC6A14, INHBA, ZNHIT1, HSPA1A, SCEL, MMP2, KYNU, CTSE, IPO13, FCGR2B, GPX3, BCL2L1, LAT2, CTH, CRYAB, FGB, STC2, CDKN1A,
CTSA, SERTAD2, INPP4B, STK26, YTHDF1, CDC34, RPS27L, DUSP14, FOLR1, UBR4, HSPA6, AGR2, DHRS2, NR4A2, TNFRSF12A, ABHD4, SCGB1D2, CD55, TENT5A, SQSTM1, TARP, CYP1B1, S100A11, RNF128, NAGK,
ITGA3, VAT1, IL32, KCTD5, MAP1LC3B, AMIGO2, PLXND1, IER5, TUFT1, UPP1, INPP1, BCL3, LIF, MMP7, IFI27, MUC5B, MOSPD1, ODC1, DGKD, SLPI, ARHGEF18, GADD45A, JUNB, KEAP1, PHLDA2,
SUPV3L1, GADD45B, BIK, SLC38A1, LBH, AMOTL2, CHIC2, FGG, PAWR, DKK1, ZNF91, RHOF, TESC, TSPAN8, SAMD9, PDLIM5, CHRNA3, ACSL1, CD1E, PLK2, SLC2A1, CLIP2, CCN1, THBS2, CHAC1,
SFRP4, GLS, FHL2, QPCT, ITGAM, CXCL2, SMPDL3A, CYP24A1, ZBED2, CEACAM6, ASNS, CCL20, CHI3L1, FLG, EPHA2, RFTN1, CNPY3, CRISP3, DCN, ZKSCAN1, TPD52L1, TIMM9, GPRC5A, KCNK1, PLAAT3,
ISG15, MICAL2, INHBB, EGR1, CEMIP, TM4SF4, VAMP8, POLR2J, ADO, LMNA, HOXB6, PON3, NPIPB3, NRCAM, LTF, KLK11, DDAH1, CD1B, ALOX5AP, CLGN, ARL14, VGLL4, TM4SF1, MLPH, CDA,
LRP10, FOSL1, RBPJ, COMP, ECM1, RND3, PEG10, PERP, IFRD1, ELF4, GLRX, ADGRE5, CDC42EP3, S100P, IRS1, MARCO, CXCL3, LGALS8, PHLDA1, PDGFC, ZMAT3, TNFSF9, ANXA4, ZNHIT6, VEGFC,
HOPX, TPSB2, BIRC3, ZNF430, NCF2, RGS16, CCN3, PLEKHM1, TCIM, DLC1, DUSP5, RRAGD, GULP1, CST1, MITF, NFATC3, SLC12A8, IL18, RELB, PRSS3, NDRG1, HMOX1, AZGP1, CXCL8, COCH,
SULT1C2, PSEN1, IL1RN, AKR1B1, NKG7, TUBB2B, DDIT3, NPC1, MYO6, TIPARP, NRBF2, HTR2B, MIF, DSP, AOPEP, MFAP5, DNAJB1, CALML5, SPINK1, KRT7, TPSAB1, LCK, AFTPH, NUAK1, GATA6,
MMP1, IFIT3, POLD4, CXCL5, TFF2, RIOK3, DNAJB2, TNFRSF10B, ABCC3, ETFB, TIMP1, GCNT3, CTSD, TNNC1, CKM, LRRC15, SULF1, CCN2
